Diloxanide
Homo sapiens, Enrichr library LINCS L1000 Chem Pert Consensus Sigs

Set type: genes differentially expressed after treatment with a drug or compound
Resource: https://maayanlab.cloud/sigcom-lincs/#/Download

Up-regulated or higher (244):
TMEM45A, SUV39H1, HOXC6, CD44, RRM2, ARPP19, PLK2, RNF167, LY75, KLK7, PRPS2, TMEM164, HLA-DQA1, CLGN, CRISP3, ATP6V1B1, KDM5D, CHPT1, PRC1, LAMA5, GHR, CBX3, ITIH5, DLD, KPNA2,
RNASE1, HMGB2, RAPGEF2, SGCE, EIF1AY, JCHAIN, KRT23, RAP2A, GATM, EMP2, PLXNC1, PALMD, FOLR1, SLC27A3, PSMC2, ME2, CADM1, ANK2, TPSB2, GUCY1A1, ZDHHC11, AFM, GNAQ, CCL21, NCALD,
PLS3, TFRC, CRHBP, ADAM8, DPYSL2, SLBP, LAPTM4B, CCNB1, ECPAS, PHTF2, WAPL, GIMAP6, TSPAN7, PDZD2, PDZK1IP1, AHR, FABP4, TPD52, CTSV, LYPD1, UBQLN2, ACSL3, LIMCH1, CFD, ADIRF,
F12, MMADHC, CCN5, ARHGAP29, C2, CPNE1, ADGRG6, GPRC5A, FZD6, CAB39, PLAAT3, FAM3C, CARMIL1, KYNU, CSE1L, KLK8, S100A2, GPSM2, CLEC3B, SYBU, LAMC1, MSLN, HMGCS1, COL14A1, NDE1,
CUL3, SERPINB5, MAGEA6, SST, PBX3, EML1, LAMP2, UBE2E3, E2F2, PPL, LSM5, ZNF652, NBEAL2, COLEC11, SMAD1, FBXO21, CXADR, MS4A4A, TK1, CFH, ADGRF5, MMD, CXCL14, RASA4, LYVE1,
CTSC, NFATC3, VTCN1, FNBP1, DCLK1, MBP, SPINK1, HACD2, GAB2, HPD, GREM1, NTRK2, NUP62, ASAP2, CD55, TSPAN4, THBS2, ATP2B1, FRY, AMOTL2, HMGN3, FBLN1, HCFC1R1, GTSE1, WDR26,
DEFB1, TGFBR3, TMEM255A, CAV1, PCK1, DNASE1L3, AKAP11, RBP4, NME3, YTHDF1, TPSAB1, CLIC5, BTG3, DPT, AMMECR1, ROBO1, NPTX2, TMPRSS3, HIPK1, PTGIS, SYNCRIP, CDKN2C, ADH1B, DDX3X, ERBB4,
SCAND1, C1R, RBM34, SLCO3A1, RAI2, PDGFRL, DSG1, RTN2, PEG10, CSDE1, FCGR2B, SLC20A1, PTP4A1, ZNF467, SMARCA2, TOB1, KAT2B, SMS, NUDT1, SCRN1, CHL1, THAP11, DUSP7, CYCS, ZMYND8,
HAT1, TFAP2A, CLTC, NFIB, ELF4, PLXNB2, SUN1, MAGEA3, STXBP1, PDGFRA, ITPRID2, LMNA, FGL2, GNG11, RRAGD, ALDOB, DEGS1, PHF20, RAP2B, PFDN4, HSPA4L, CILP, NCOA6, MXRA5, CNIH4,
RAB17, SLC39A8, TM4SF1, F13A1, KRT8, IARS2, LY6E, MET, PDE2A, GNAS, RPIA, CFB, STK26, GALNT3, SEC14L1, KRT1, FCGR2A, STAB1, KLK10

Down-regulated or lower (242):
ABAT, ADH5, AGT, AKIRIN1, ALDH1A1, ALOX5AP, ANKRD36, ANXA2, AOC1, ARHGDIB, ARMCX2, AZU1, BACH2, BASP1, BCAS1, BCHE, BCL2A1, BEX1, BHLHE41, BTG1, CAMK2N1, CAPN6, CCDC91, CCL20, CCL5,
CCNB2, CD14, CD177, CD3D, CD52, CD81, CD9, CDC42EP4, CEACAM8, CFLAR, CHEK1, CHMP4A, CHST2, CIB1, COL18A1, CORO1A, COX16, CREM, CRIP1, CST3, CTSB, CTSS, CTSZ, CXCL3, CXCL8,
CYBA, DGLUCY, DHRS3, DHRS9, DIXDC1, DNTTIP2, DRC9, DUSP2, EFR3A, EGR2, ELOVL5, EPHB2, ERP29, ETNK1, ETS1, FADS2, FASTKD5, FBN2, FBXO11, FGF1, FGFR3, FOS, FTH1, GDI2, GJA1,
GLG1, GOLIM4, GPR183, GPX7, GRN, GSTP1, GTPBP8, HCLS1, HGD, HLA-B, HMGB3, HMGCL, HOXB7, HS3ST1, HS3ST3A1, ID3, IFI6, IFITM1, IFITM2, IFRD2, IGFBP2, IRF9, ISG20, ITK, KLHDC2,
LAPTM5, LASP1, LDHB, LEF1, LEFTY1, LGR5, LHPP, LIPG, LPXN, LRRN3, LTF, MAGED2, MAN2A1, MAP4K4, MATN2, MDK, MED7, MEX3D, MFAP2, MGP, MS4A1, MSMB, MSX1, MT1F, MT1M,
MTERF3, MUC4, MYBPC1, NAT1, NAV3, NDFIP1, NDRG1, NEFH, NFKBIB, NID2, NINL, NIP7, NMB, NOP53, NR2F1, NRCAM, NRIP3, NUDT11, NUFIP1, NUTF2, OGFOD3, OLFM4, OXTR, PAGE4, PCDH9,
PCP4, PEG3, PGGHG, PIK3R1, PLAUR, PLBD1, PLCB1, PLP1, PLPP1, PLPP3, PMP2, POLR2G, POSTN, PPARD, PPP2R3C, PRTN3, PSMB8, PTN, PTX3, PYROXD1, RAMP1, RAP1GDS1, RBP1, RELB, RGCC,
RGS10, RGS4, RHOB, RPL10A, S100A12, S100A6, S100A9, S100B, S100P, SC5D, SCD5, SCG5, SCRG1, SEC14L2, SEL1L3, SELENOW, SERPINA1, SERPINA3, SERPINB2, SERPINF1, SLA, SLC12A7, SLC15A2, SLC1A4, SLC22A4,
SLC2A5, SLC4A4, SMARCA1, SNAPC1, SOX11, SPARCL1, SPOCK1, SRGN, SRPX, SSR3, STEAP1, STK38L, STMN2, STMN4, TCL1A, TCN1, TCTA, TFF1, TFF3, TGFBR2, TIMM9, TMEM242, TNF, TPM2, TRIM22,
TSC22D1, TSC22D3, TTC39A, TUBB2B, TXNDC9, TXNIP, TYROBP, VAMP1, VPS28, VSNL1, YIPF1, ZIC1, ZNF195, ZNF226, ZNF432, ZNF468, ZSCAN18
